Organism: Homo sapiens
Source: Harmonizome dataset Carcinogenome Chemical Perturbation Carcinogenicity Signatures
Set type: small molecule perturbation
Association: gene-small molecule perturbation associations by differential expression of gene following small molecule perturbation
Measurement: gene expression by L1000 assay

Increased expression (14):
- TCEA2 (transcription elongation factor A2)
- MAMLD1 (mastermind like domain containing 1)
- ST3GAL5 (ST3 beta-galactoside alpha-2,3-sialyltransferase 5)
- AGR2 (anterior gradient 2, protein disulphide isomerase family member)
- DNAJB1 (DnaJ heat shock protein family (Hsp40) member B1)
- STK10 (serine/threonine kinase 10)
- DYRK3 (dual specificity tyrosine phosphorylation regulated kinase 3)
- TBPL1 (TATA-box binding protein like 1)
- MCUR1 (mitochondrial calcium uniporter regulator 1)
- IL1B (interleukin 1 beta)
- PRKCH (protein kinase C eta)
- IL2RA (interleukin 2 receptor subunit alpha)
- CHN1 (chimerin 1)
- ACAA1 (acetyl-CoA acyltransferase 1)

Decreased expression (15):
HMG20B PPP2R5E WASHC4 MSN COTL1 KRT14 DSG2 CSRP1 GOLT1B SLC25A46 FOS PIH1D1 CAB39 ANKRD10 EMP3

Set: CRCGN017_MCF10A.TP53.M_24H:C15
bexarotene 0.11 um perturbation at 24 h in MCF10A.TP53.M (Carcinogenome)
